Gene set: BRD-K54606188_(+)-JQ1_PC3_24_h_1.11_um
Species: Homo sapiens
Database: Harmonizome dataset LINCS L1000 CMAP Signatures of Differentially Expressed Genes for Small Molecules
Set type: small molecule perturbation
Association: gene-small molecule associations by differential expression of gene following small molecule perturbation
Measurement: gene expression by L1000 assay

Increased expression (105):
ZBTB18, DRAP1, STOM, RGS2, CCN2, CYFIP2, CALCA, CCDC85B, PABPC4, MAP1LC3B, IRF7, DUSP14, CCDC92, H3C10, H2AC6, TXNRD1, TPD52L1, PRKAR2B, TENT5A, ALDOA, NEFH, PAX5, MIR22HG, WASHC4, TAF10,
SLC25A6, CBFA2T3, CEMIP, CIRBP, RAPGEF2, G0S2, RPS4Y1, NBPF10, IL32, CD24, KCNK1, SAT1, RHOB, SLC16A6, CTSB, FGFR3, TPST2, H2BC21, SERPINB1, SNN, CEACAM8, GADD45B, IGHM, SLC2A1, FOLR1,
NDNF, CDV3, TBX3, SPINK2, AREG, LCN2, CRISPLD2, DNAJC6, MMP3, PPP1R16B, GSTM3, STXBP1, RCOR1, TOB2, CCT2, FADS3, DCN, WIPI1, CXCL13, H2BC5, H1-2, MXRA7, H2BC4, LPIN1, ATF3,
H2BC12, SQSTM1, SCO2, HLA-DQA1, LGMN, RUBCN, IFI30, ZFP36, PGGHG, QPCT, NR4A3, TPD52, CDKN1A, ASMTL, SPATA2L, 1060P11.3, MAN1A1, MMP1, GRN, RAB21, VCL, KRT16, BGN, ABCC1, FOXO1,
TUFT1, LAMP3, ORM1, INSR, RRAGC

Decreased expression (81):
PDLIM3, MEIS2, GRIA2, ZNF91, SORL1, ZHX2, STMN1, MANSC1, CDCA3, PODXL, CDC20, MFAP2, MGST2, HSPB1, NAV3, NRP1, GGCT, FOXM1, AKR1C2, TNFSF10, ZFP36L1, GYPC, EMP1, BAD, KIF14,
SOX17, PDLIM1, EPN2, NUAK1, MAPK13, HMGA2, LMNB1, TPBG, RAD23B, ARHGDIB, PCLAF, AKR1C3, BCHE, CFH, MLPH, ADGRG1, S100A4, SLC39A6, JADE2, SUV39H1, PSMB8, NIBAN1, THYN1, ARHGEF3, MELK,
ESR1, FANCG, NET1, VGLL4, PRDX2, ALDH1A3, CHL1, MLLT11, IGF2BP3, CBR3, CFI, COPS7A, CD44, TRIM14, NMI, ZW10, PYCR1, DHRS3, AMIGO2, WT1, DPT, MYOF, IGFBP7, ECI2, ANK3,
MAPKAPK3, CD58, TOP2A, CLEC2B, MAP4K4, PIP
